Organism: Homo sapiens
Source: Enrichr library Table Mining of CRISPR Studies
Set type: hits from tables of published CRISPR screens

Genes (14):
- BRD8 (bromodomain containing 8)
- CBX1 (chromobox 1)
- DDX27 (DEAD-box helicase 27)
- DOT1L (DOT1 like histone lysine methyltransferase)
- EPC2 (enhancer of polycomb 2)
- ING3 (inhibitor of growth family member 3)
- JARID2 (jumonji and AT-rich interaction domain containing 2)
- KDM4C (lysine demethylase 4C)
- KMT5B (lysine methyltransferase 5B)
- MIER1 (MIER1 transcriptional regulator)
- PHF20 (PHD finger protein 20)
- SETDB1 (SET domain bifurcated histone lysine methyltransferase 1)
- SMYD5 (SMYD family member 5)
- SUPV3L1 (Suv3 like RNA helicase)

Set: Vectors Tm Subcloned Range Pi_Hyggfp, PMC5716182 (Table1)
Study: PMC5716182
